Set: CPC006 A673 6H-BRD-K04853698-10.0
Species: Homo sapiens
Database: Enrichr library LINCS L1000 Chem Pert
Set type: genes differentially expressed after treatment with a drug or compound
Resource: https://clue.io/

Up-regulated or higher (100):
ABCA1 ADAMTS7 ADCYAP1 AKIRIN2-AS1 AKR1C3 ALG12 ALG6 AMDHD2 ANKRD10 AP1S1 APBA1 AQP1 ARHGEF17 ARIH1 ATG10 ATP2B3 ATP5F1D ATXN10 AURKA BAP1 BCL6 BMP10 BMP2 C11orf71 C1orf35
C5 CA14 CACNB2 CACNG5 CALHM2 CALU CAPN10 CARMIL1 CASP10 CCKBR CD24 CD44 CDC40 CDKN2D CENPS CEP76 CFH CHD8 COQ8A CORO1A CYP4A11 CYP51A1 DDB1 DHRS7 DMWD
DPM2 DSP DTNA ELK4 ENPP1 EPOR GPRASP3 HACL2 HAVCR1 HOMER2 HTR5A IDH1 IGHA1 IL13RA1 ITPR1 KAT8 KDM4A KRT31 L1TD1 LAMB1 LAP3 LIMCH1 LOC100508797 MTCL1 MVB12B
MYO9B NABP1 NOTCH1 NPR2 NRCAM PAX8 PDS5A PID1 PPP6R1 PRCP PRR14 PSORS1C2 PTMA PTPA PTPRF REEP5 SMNDC1 SORBS3 SYK TAF1D TBC1D1 TGFB2 USP22 UTP14A ZNF512B

Down-regulated or lower (79):
- ADGRB3 (adhesion G protein-coupled receptor B3)
- DSC2 (desmocollin 2)
- APBB2 (amyloid beta precursor protein binding family B member 2)
- CAPN6 (calpain 6)
- CAMK2B (calcium/calmodulin dependent protein kinase II beta)
- ATP6V1D (ATPase H+ transporting V1 subunit D)
- RSU1 (Ras suppressor protein 1)
- IGFBP1 (insulin like growth factor binding protein 1)
- SPDL1 (spindle apparatus coiled-coil protein 1)
- DMP1 (dentin matrix acidic phosphoprotein 1)
- COX8A (cytochrome c oxidase subunit 8A)
- KNOP1 (lysine rich nucleolar protein 1)
- ZNF83 (zinc finger protein 83)
- PPIG (peptidylprolyl isomerase G)
- DPY19L2P2 (DPY19L2 pseudogene 2)
- CNIH1 (cornichon family member 1)
- CAB39 (calcium binding protein 39)
- PRUNE1 (prune exopolyphosphatase 1)
- EIF5A (eukaryotic translation initiation factor 5A)
- NCOA3 (nuclear receptor coactivator 3)
- STXBP2 (syntaxin binding protein 2)
- CENPC (centromere protein C)
- ECEL1 (endothelin converting enzyme like 1)
- TMEM258 (transmembrane protein 258)
- COL4A3 (collagen type IV alpha 3 chain)
- NCK2 (NCK adaptor protein 2)
- ELAVL1 (ELAV like RNA binding protein 1)
- ZNF821 (zinc finger protein 821)
- EML3 (EMAP like 3)
- CRYBB1 (crystallin beta B1)
- ZNF862 (zinc finger protein 862)
- COPB2 (coat protein complex I subunit beta 2)
- BMP7 (bone morphogenetic protein 7)
- DAXX (death domain associated protein)
- GYPA (glycophorin A (MNS blood group))
- C19orf53 (chromosome 19 open reading frame 53)
- CIB2 (calcium and integrin binding family member 2)
- NRG1 (neuregulin 1)
- OXCT1 (3-oxoacid CoA-transferase 1)
- ACTN2 (actinin alpha 2)
- IDH3G (isocitrate dehydrogenase (NAD(+)) 3 non-catalytic subunit gamma)
- CPA4 (carboxypeptidase A4)
- PTK2 (protein tyrosine kinase 2)
- STAT5B (signal transducer and activator of transcription 5B)
- RPA1 (replication protein A1)
- ACAA1 (acetyl-CoA acyltransferase 1)
- LINC00574 (long independently transcribed non-coding RNA 574)
- CDK10 (cyclin dependent kinase 10)
- REEP4 (receptor accessory protein 4)
- COASY (Coenzyme A synthase)
- ASGR2 (asialoglycoprotein receptor 2)
- ABCC8 (ATP binding cassette subfamily C member 8)
- ZNF586 (zinc finger protein 586)
- CYLD (CYLD lysine 63 deubiquitinase)
- EGFR (epidermal growth factor receptor)
- RPL18 (ribosomal protein L18)
- PIK3R3 (phosphoinositide-3-kinase regulatory subunit 3)
- CD40 (CD40 molecule)
- HFE (homeostatic iron regulator)
- CLEC7A (C-type lectin domain containing 7A)
- AMACR (alpha-methylacyl-CoA racemase)
- MROH9 (maestro heat like repeat family member 9)
- PKLR (pyruvate kinase L/R)
- GFI1B (growth factor independent 1B transcriptional repressor)
- LSR (lipolysis stimulated lipoprotein receptor)
- DNPH1 (2'-deoxynucleoside 5'-phosphate N-hydrolase 1)
- DHRS2 (dehydrogenase/reductase 2)
- HSPH1 (heat shock protein family H (Hsp110) member 1)
- ACAN (aggrecan)
- MELK (maternal embryonic leucine zipper kinase)
- AP3S2 (adaptor related protein complex 3 subunit sigma 2)
- NPEPL1 (aminopeptidase like 1)
- RREB1 (ras responsive element binding protein 1)
- CLN3 (CLN3 lysosomal/endosomal transmembrane protein, battenin)
- CTNNA1 (catenin alpha 1)
- ARNT2 (aryl hydrocarbon receptor nuclear translocator 2)
- PRR16 (proline rich 16)
- ASB1 (ankyrin repeat and SOCS box containing 1)
- COPE (coat protein complex I subunit epsilon)
